Gene set: Pexidartinib (hydrochloride)_SNU-1
Species: Homo sapiens
Database: Harmonizome dataset Tahoe Therapeutics Tahoe 100M Perturbation Atlas
Description: Pexidartinib (hydrochloride) perturbation in SNU-1 cell line (Tahoe Therapeutics)
Set type: drug perturbation
Association: gene-drug perturbation associations by differential expression of gene following drug perturbation
Measurement: gene expression by RNA-seq

Increased expression (100):
- FLNB (filamin B)
- HDAC9 (histone deacetylase 9)
- ADAM10 (ADAM metallopeptidase domain 10)
- ZNF292 (zinc finger protein 292)
- PDE4B (phosphodiesterase 4B)
- SOX6 (SRY-box transcription factor 6)
- CITED2 (Cbp/p300 interacting transactivator with ED-rich tail 2)
- NFAT5 (nuclear factor of activated T cells 5)
- TJP1 (tight junction protein 1)
- EEF2 (eukaryotic translation elongation factor 2)
- ERO1A (endoplasmic reticulum oxidoreductase 1 alpha)
- PDGFC (platelet derived growth factor C)
- TXNRD1 (thioredoxin reductase 1)
- GOLGA4 (golgin A4)
- TGFBR3 (transforming growth factor beta receptor 3)
- PYGB (glycogen phosphorylase B)
- TFG (trafficking from ER to golgi regulator)
- EVI5 (ecotropic viral integration site 5)
- ITGB1 (integrin subunit beta 1)
- IMMP2L (inner mitochondrial membrane peptidase subunit 2)
- RBM39 (RNA binding motif protein 39)
- RBPJ (recombination signal binding protein for immunoglobulin kappa J region)
- KMT2E (lysine methyltransferase 2E (inactive))
- PICALM (phosphatidylinositol binding clathrin assembly protein)
- TMEM65 (transmembrane protein 65)
- FNDC3B (fibronectin type III domain containing 3B)
- NBAS (NBAS subunit of NRZ tethering complex)
- SSBP2 (single stranded DNA binding protein 2)
- RAB6A (RAB6A, member RAS oncogene family)
- ZMYM2 (zinc finger MYM-type containing 2)
- ZNF608 (zinc finger protein 608)
- SBF2 (SET binding factor 2)
- ANK2 (ankyrin 2)
- SPATS2L (spermatogenesis associated serine rich 2 like)
- YEATS2 (YEATS domain containing 2)
- NAMPT (nicotinamide phosphoribosyltransferase)
- ECT2 (epithelial cell transforming 2)
- HELZ (helicase with zinc finger)
- TBL1XR1 (TBL1X/Y related 1)
- MLLT10 (MLLT10 histone lysine methyltransferase DOT1L cofactor)
- EZR (ezrin)
- EML4 (EMAP like 4)
- PTBP2 (polypyrimidine tract binding protein 2)
- CNOT6L (CCR4-NOT transcription complex subunit 6 like)
- PABPC1 (poly(A) binding protein cytoplasmic 1)
- TXNIP (thioredoxin interacting protein)
- UBA6 (ubiquitin like modifier activating enzyme 6)
- GFPT1 (glutamine--fructose-6-phosphate transaminase 1)
- PCBP2 (poly(rC) binding protein 2)
- FAM13A (family with sequence similarity 13 member A)
- BRWD1 (bromodomain and WD repeat domain containing 1)
- NCKAP1 (NCK associated protein 1)
- LPP (LIM domain containing preferred translocation partner in lipoma)
- COG5 (component of oligomeric golgi complex 5)
- PRELID2 (PRELI domain containing 2)
- ZBTB20 (zinc finger and BTB domain containing 20)
- IBTK (inhibitor of Bruton tyrosine kinase)
- PNISR (PNN interacting serine and arginine rich protein)
- TMEM41B (transmembrane protein 41B)
- PLPP3 (phospholipid phosphatase 3)
- CENPF (centromere protein F)
- UBE2D3 (ubiquitin conjugating enzyme E2 D3)
- PHF21A (PHD finger protein 21A)
- FHIT (fragile histidine triad diadenosine triphosphatase)
- PFKFB4 (6-phosphofructo-2-kinase/fructose-2,6-biphosphatase 4)
- SEC23A (SEC23 homolog A, COPII component)
- NUP58 (nucleoporin 58)
- WDFY3 (WD repeat and FYVE domain containing 3)
- TRPM7 (transient receptor potential cation channel subfamily M member 7)
- BIRC6 (baculoviral IAP repeat containing 6)
- RNF145 (ring finger protein 145)
- MSI2 (musashi RNA binding protein 2)
- PCGF5 (polycomb group ring finger 5)
- PPP2R2A (protein phosphatase 2 regulatory subunit Balpha)
- MON2 (MON2 regulator of endosome-to-Golgi trafficking)
- ZMIZ1 (zinc finger MIZ-type containing 1)
- TBC1D5 (TBC1 domain family member 5)
- SRP54 (signal recognition particle 54)
- SEC24D (SEC24 homolog D, COPII component)
- MKLN1 (muskelin 1)
- KDM6A (lysine demethylase 6A)
- CDC73 (cell division cycle 73)
- RBM25 (RNA binding motif protein 25)
- FAM91A1 (family with sequence similarity 91 member A1)
- ANKRD11 (ankyrin repeat domain 11)
- DOCK3 (dedicator of cytokinesis 3)
- XPO1 (exportin 1)
- PHIP (PHIP subunit of CUL4-Ring ligase complex)
- RBMS3 (RNA binding motif single stranded interacting protein 3)
- AUH (AU RNA binding methylglutaconyl-CoA hydratase)
- FOXJ3 (forkhead box J3)
- NFIA (nuclear factor I A)
- AHCYL2 (adenosylhomocysteinase like 2)
- KDM3A (lysine demethylase 3A)
- SEC31A (SEC31 homolog A, COPII component)
- MNAT1 (MNAT1 component of CDK activating kinase)
- ADAM9 (ADAM metallopeptidase domain 9)
- FER (FER tyrosine kinase)
- DSCAM (DS cell adhesion molecule)
- USP34 (ubiquitin specific peptidase 34)

Decreased expression (100):
- GAPDH (glyceraldehyde-3-phosphate dehydrogenase)
- PTMA (prothymosin alpha)
- AHNAK (AHNAK nucleoprotein)
- TPT1 (tumor protein, translationally-controlled 1)
- RPS6 (ribosomal protein S6)
- HSPA5 (heat shock protein family A (Hsp70) member 5)
- BMP10 (bone morphogenetic protein 10)
- RPS8 (ribosomal protein S8)
- HSP90AA1 (heat shock protein 90 alpha family class A member 1)
- B3GALT1 (beta-1,3-galactosyltransferase 1)
- ARL4C (ARF like GTPase 4C)
- TMSB4X (thymosin beta 4 X-linked)
- PKM (pyruvate kinase M1/2)
- RPLP1 (ribosomal protein lateral stalk subunit P1)
- RPL31 (ribosomal protein L31)
- TM4SF1 (transmembrane 4 L six family member 1)
- RPL34 (ribosomal protein L34)
- RPL12 (ribosomal protein L12)
- RPL19 (ribosomal protein L19)
- ACTG1 (actin gamma 1)
- HSP90B1 (heat shock protein 90 beta family member 1)
- VCL (vinculin)
- TEAD1 (TEA domain transcription factor 1)
- ENO1 (enolase 1)
- RPL26 (ribosomal protein L26)
- RPS23 (ribosomal protein S23)
- TNFRSF11B (TNF receptor superfamily member 11b)
- RPS13 (ribosomal protein S13)
- CPED1 (cadherin like and PC-esterase domain containing 1)
- SLC5A3 (solute carrier family 5 member 3)
- IFI16 (interferon gamma inducible protein 16)
- CCND1 (cyclin D1)
- LOC112694756 (uncharaterized LOC112694756)
- RPLP2 (ribosomal protein lateral stalk subunit P2)
- RPL7A (ribosomal protein L7a)
- RPS19 (ribosomal protein S19)
- S100A9 (S100 calcium binding protein A9)
- RPL9 (ribosomal protein L9)
- RPS27A (ribosomal protein S27a)
- RPL35A (ribosomal protein L35a)
- RPL32 (ribosomal protein L32)
- EBNA1BP2 (EBNA1 binding protein 2)
- SP100 (SP100 nuclear body protein)
- S100A10 (S100 calcium binding protein A10)
- RPS21 (ribosomal protein S21)
- GLI3 (GLI family zinc finger 3)
- RPL7 (ribosomal protein L7)
- RPL37A (ribosomal protein L37a)
- RPS14 (ribosomal protein S14)
- RSL1D1 (ribosomal L1 domain containing 1)
- RFC3 (replication factor C subunit 3)
- RPS16 (ribosomal protein S16)
- CAMKMT (calmodulin-lysine N-methyltransferase)
- RPS25 (ribosomal protein S25)
- HSPH1 (heat shock protein family H (Hsp110) member 1)
- ZNF217 (zinc finger protein 217)
- RPS24 (ribosomal protein S24)
- TPI1 (triosephosphate isomerase 1)
- INTS6 (integrator complex subunit 6)
- RPS5 (ribosomal protein S5)
- CYB5B (cytochrome b5 type B)
- TMSB10 (thymosin beta 10)
- RPL8 (ribosomal protein L8)
- HSPB1 (heat shock protein family B (small) member 1)
- IRF2BP2 (interferon regulatory factor 2 binding protein 2)
- SLC1A3 (solute carrier family 1 member 3)
- DNAJA1 (DnaJ heat shock protein family (Hsp40) member A1)
- GALNT5 (polypeptide N-acetylgalactosaminyltransferase 5)
- ENOX1 (ecto-NOX disulfide-thiol exchanger 1)
- TUBA1B (tubulin alpha 1b)
- GNB1 (G protein subunit beta 1)
- HNRNPA2B1 (heterogeneous nuclear ribonucleoprotein A2/B1)
- NPAS2 (neuronal PAS domain protein 2)
- RPS3 (ribosomal protein S3)
- RPS4Y1 (ribosomal protein S4 Y-linked 1)
- MYO5C (myosin VC)
- BPTF (bromodomain PHD finger transcription factor)
- EEF1G (eukaryotic translation elongation factor 1 gamma)
- NFE2L2 (NFE2 like bZIP transcription factor 2)
- SETX (senataxin)
- CRK (CRK proto-oncogene, adaptor protein)
- RPL23 (ribosomal protein L23)
- TPM4 (tropomyosin 4)
- TAS2R14 (taste 2 receptor member 14)
- TBCA (tubulin folding cofactor A)
- FER1L6 (fer-1 like family member 6)
- RPS11 (ribosomal protein S11)
- RPL38 (ribosomal protein L38)
- RPL35 (ribosomal protein L35)
- RPL4 (ribosomal protein L4)
- NAP1L1 (nucleosome assembly protein 1 like 1)
- ZNF438 (zinc finger protein 438)
- NUFIP2 (nuclear FMR1 interacting protein 2)
- DIAPH3 (diaphanous related formin 3)
- S100A4 (S100 calcium binding protein A4)
- MYL12B (myosin light chain 12B)
- RPL10A (ribosomal protein L10a)
- RACK1 (receptor for activated C kinase 1)
- RPL36A (ribosomal protein L36a)
- RALY (RALY heterogeneous nuclear ribonucleoprotein)
